Gene set: Functional Slit2 Robo1 Trophoblasts GSE119101 2
Species: Homo sapiens
Database: Enrichr library RNAseq Automatic GEO Signatures Human
Study: GSE119101
Set type: genes differentially expressed between conditions of a GEO RNA-seq study

Up-regulated or higher (250):
NR2F1, AP2A1, TMEM64, E2F8, ANKRD1, ZNF718, NCAPD2, TPH2, C2CD3, GOLIM4, CHST11, TGFB2, CEP97, TMEM200A, FAM3C, CLDN11, SAPCD2, PLOD2, SLC8A1, TPI1, SKA2, PM20D2, SNAPC1, FAM89A, MTND1P23,
WWC2, NIPA1, ATAD2, DCLK1, PPP2R5A, UQCC6, TMEM237, AC011933.2, MTRNR2L12, UCP2, TBC1D5, PPIP5K2, GALNT18, CFAP97, SLC9A6, APLN, MTND2P28, MYO1D, RP2, PCLO, SEL1L3, TTC33, ARHGEF28, TOP2A, MTRNR2L6,
AGPAT5, PDHX, DBT, CRY1, PPME1, POLR2M, TRPC1, CD46, MICU3, EIF5A2, IL7R, CTDSPL2, KIF11, SCML1, CPOX, DNAH3, CDKN3, SMIM13, GALNT1, ZNF678, UBE2W, CLDN12, RITA1, FNIP2, NBN,
HMMR, SEH1L, GNL1, UBE2F-SCLY, KATNAL1, HLA-B, AMOTL2, WWC1, RFLNB, RAB3B, CENPK, TULP3, NAA15, MAOA, AREL1, PIMREG, SRGAP2B, IL6ST, PTPRN2, MT-ND1, NEK7, OGFRL1, BTF3L4, SSH2, PTK2,
PLCB4, BHLHE40, WASF1, ZNF367, MAP3K13, IL15RA, MTRNR2L1, DDI2, GNPNAT1, MSRB3, SLC16A7, STARD4, STXBP6, LCLAT1, SETD7, ITGB2, FAM231D, GNG10, CSNK1G3, SSX2IP, DLG1, URM1, MBNL1, TXNRD2, CHML,
SERINC2, BRWD3, PARP8, BLTP3B, THBS1, SOWAHC, KLHL15, DUT, BRI3BP, CCN1, ARPP19, LRRC58, KCNQ5, ADM, PDE1C, YAP1, AK4, ZC3HAV1L, MYL12B, MTRNR2L4, PDSS2, UBE2J1, PLEKHA8, CLIP4, FAM216A,
YTHDF3, KRT17, UHMK1, GOLT1B, CCN2, RBM8A, GNB4, CCNA1, RUFY2, PHTF2, SLC47A1, P3H2, FGF2, POLR3G, SLC7A6, LMAN1, RP11-159J3.1, RGS7, UBE2V2, ZDHHC21, VSTM1, ANKRD13C, AP1S2, ITPR2, MCM6,
NRXN3, ANXA8, VPS33A, UBL3, PNRC2, COL6A3, KISS1, DCTD, EIF4EBP2, TRPM2, PIK3R1, KRT18, LAMA4, HMGCS1, TBCEL, PDGFB, MPP4, NUP58, SERTAD4, SLC4A8, NUP50, LMO7, TMED8, CLOCK, ZNF24,
CDK6, MCM3, IFRD1, RP11-697E2.7, TAP2, ANXA2, EGR1, ETV4, MIGA1, E2F1, CAMSAP2, PMAIP1, PAWR, PKP4, SLC2A3, EIF1AX, SCO1, CSDE1, TSLIG3B, SPIN4, CYFIP2, MTRNR2L10, ARL5B, ATP6V1C1, GLT8D2,
BUB1B, PCGF5, MARCHF4, PSMB8, CDKN1A, NAB1, ADK, CHRNB1, KLHL2, CYBRD1, DESI2, INPP5A, CARNMT1, KRTAP2-3, ALPK2, ARHGAP19, GPR180, LYRM7, MTRNR2L8, FAM20B, CAB39, TMX3, MGLL, SEC24A, DCUN1D1

Down-regulated or lower (250):
ABCA1 ABITRAM ABLIM3 ACOX1 ACTG2 ADAM17 ADAM9 ADD1 ADGRG1 ALDH1A3 ALDH3B1 ALDH6A1 ANKRD40 ANPEP ANXA10 ARF3 ARHGAP12 ARL8A ARRDC3 ARRDC4 ASB3 ASPH ATF2 ATP2B4 ATP8B2
B4GALT1 B4GALT3 BACE1 BAK1 BDKRB1 BDKRB2 BEX3 C3 C6orf120 C6orf47 CBX1 CCDC28B CCNG1 CD55 CDKN1C CDS2 CEMIP CIRBP CLU CMTM3 CNN1 COL3A1 CREBRF CTNND1 CTR9
CXCL1 CXCL12 CXCL6 CXCL8 DCBLD1 DCBLD2 DCPH1 DDAH2 DENND5B DHRS3 DNAAF9 DNAJB2 DNER DROSHA DUSP10 DUSP16 DYNLL2 E2F7 EDEM3 EFR3A EHD1 ENTPD6 ENTPD7 EPAS1 EPS8
ERP29 FAM114A1 FAM222B FKBP9 GAB1 GABARAPL1 GALNT7 GATA2 GEM GFPT2 GLRX5 GM2A GNS GPCPD1 GPRC5A GRAMD1B GRB10 HBEGF HDHD2 HGSNAT HMGN2 HOXA9 HSD3B7 HSPA1B HSPA5
HSPB8 ID1 IGFBP6 IL24 INTS15 ITGA5 JAZF1 KCTD2 KIAA0319L KIAA1217 KLHL22 KMT5B KPNA3 LAMP1 LCP1 LCTL LDLR LDLRAP1 LHFPL2 LIMK1 LITAF LMBR1L LOX LPCAT1 LRATD2
LRRC15 LTBP1 MAB21L2 MAGED1 MAP1S MARCKS MARCKSL1 MATN3 MEAF6 MED14 MEIS2 MMP14 MOB3A MVP NACAD NDFIP1 NEK6 NEU1 NFE2L1 NID1 NPEPPS NRP2 NXF1 P2RX4 PAPPA
PAPSS2 PBXIP1 PCBP1 PDE7B PDIA5 PDPK1 PHC2 PHLPP2 PITHD1 PLAT PLAU PLEKHJ1 PMP22 POM121 POM121C PPIF PPP2R1A PRDM4 PRKCD PSAP PTGES PTPRH QDPR RAB8B RASSF3
RHOJ RIPK2 RIPK4 RNF144A RNF145 RNF38 RPL12P38 SCAF11 SCARB2 SCG2 SEC24C SEC61A1 SEMA3A SFRP1 SFXN2 SHISA5 SIPA1L2 SIRT1 SLC16A14 SLC27A4 SLC35A2 SLC35D2 SLC39A11 SLC41A1 SLC43A2
SLC6A6 SLC9A7 SLIT2 SMOC1 SMOX SMPD1 SNX11 SNX15 SPINK6 STAM2 STARD7 SUSD1 SYNRG SZRD1 TACC2 TAGLN TCTN2 TFPI TGFBI THBS2 TIMP2 TMED3 TMED4 TMED5 TMEM150A
TNFRSF9 TNIK TNPO2 TRIM37 TRPM4 TRPV2 TSPAN15 TUBB2A TXNIP TXNRD1 UBE2D1 VANGL2 VAT1 VPS18 WBP1L WDR47 WIPI2 WSB1 ZDHHC17 ZFYVE1 ZFYVE9 ZNF362 ZNF385A ZNF581 ZZZ3
